Organism: Homo sapiens
Source: Harmonizome dataset CM4AI KOLF21J CRISPRi Gene Perturbation Atlas
Set type: gene perturbation
Association: gene-gene perturbation associations by differential expression of gene A following perturbation of gene B
Measurement: gene expression by RNA-seq

Increased expression (94):
MTMR4, LURAP1, C5orf22, CPED1, B3GALNT1, RHOJ, SYT12, KIF6, NT5C1A, PIK3R1, CEACAM1, PIGQ, MYCBP, BICDL2, SLC28A2, TENT5A, PRICKLE1, ANKRD18B, RCCD1, WLS, CIC, HMGN2, TIMMDC1, ROGDI, CELF4,
CELF1, MEGF9, TUBGCP6, ZNF223, SEMA4C, PRH1-TAS2R14, ANKRA2, ZNF687, PRR11, IL27RA, LCAT, IRF1, SAXO1, ZCWPW1, CHDH, TUBG2, MKS1, PREB, PALM, TTLL10, ATP10A, RASEF, SLC9B2, PAOX, USHBP1,
TWF1, FUT2, CREB5, KLHL15, MANBAL, TPGS1, VLDLR, RAVER1, TNNT2, PRP4K, BAG3, PROSER3, PSD4, TMUB1, TMOD3, ZSCAN16, C12orf57, IKZF4, SPNS1, COLGALT2, KCTD9, ANKEF1, BNC2, ABCB9, ALKAL2,
DUSP5, GALR1, ST8SIA1, SETD9, LHFPL3, ICAM3, SLC43A1, COPA, ZNF555, MXRA7, LRP10, MYLK3, TUBE1, STPG2, SFT2D3, OOEP, MMAA, TOR2A, NSRP1

Decreased expression (138):
PPIF GOLPH3L SRF ERRFI1 RHPN2 BICD2 SLC25A46 LAMB1 BIRC2 TRIP4 TRMT2B PEDS1 C1orf174 BAD ANKRD46 SWT1 SERTAD2 ELL REXO1 PXDNL RNF6 PIGB CYTL1 ADO FAM229B
RAB23 DMAP1 IRS1 FABP3 FKTN PKMYT1 NOA1 A1BG THAP2 PRMT8 LAMC2 ING3 PLEKHA3 POMGNT2 ST6GALNAC4 TWNK TEDC2 RIGI CFAP161 MIMS2 ODAD3 STMP1 LOC122455342 CEP15 EMID1
HSPA2 TAF1A TEK METAP1D CDK5 PPIL3 PARS2 TFE3 LZTS1 ST3GAL2 AP3B2 PNPLA8 TRMT13 LAMA3 VCF2 BEX5 PHYHIP HDAC2 CDT1 DENND4A PRKACA RASGEF1B CLK1 WDR74 AK9
ADAMTS8 REEP2 ZNF787 POLR3F UNC50 PLOD3 AGAP9 IGSF9 CFAP69 PLEKHF2 PEF1 GALNS CCDC174 KANSL1L TMED8 SOBP ANGEL1 NAA40 ABCB8 ABCA7 ZNF480 PFKFB4 MAP3K8 EMC1 FTSJ1
GRN RASSF1 DGKG SDC3 PRDM11 EEF1B2 AMDHD2 FBXO31 CPVL RAB40C MSI1 GUCY2C MYOZ3 VAMP7 ZMYM5 DDX59 YWHAG MARCKS PNPLA4 UHMK1 THOP1 CMC4 HNRNPH3 RAD51 PRMT9
LPAR2 KCTD2 MAF RABL3 LRP4 RWDD4 ANKH YPEL3 NOP16 CYB5A JPT2 PLD3 RETREG3

Gene set: SPC25
SPC25, NDC80 kinetochore complex component. This gene encodes a protein that may be involved in kinetochore-microtubule interaction and spindle checkpoint activity. [provided by RefSeq, Jul 2008] (NCBI Entrez Gene Database, 57405)
